Organism: Homo sapiens
Source: Harmonizome dataset Tahoe Therapeutics Tahoe 100M Perturbation Atlas
Set type: drug perturbation
Association: gene-drug perturbation associations by differential expression of gene following drug perturbation
Measurement: gene expression by RNA-seq

Increased expression (100):
- HSP90AA1 (heat shock protein 90 alpha family class A member 1)
- HMGA2 (high mobility group AT-hook 2)
- HSP90AB1 (heat shock protein 90 alpha family class B member 1)
- INTS6 (integrator complex subunit 6)
- YAP1 (Yes1 associated transcriptional regulator)
- ASPH (aspartate beta-hydroxylase)
- PDE4D (phosphodiesterase 4D)
- EHBP1 (EH domain binding protein 1)
- LDHA (lactate dehydrogenase A)
- DST (dystonin)
- ZSWIM6 (zinc finger SWIM-type containing 6)
- AREG (amphiregulin)
- PITPNC1 (phosphatidylinositol transfer protein cytoplasmic 1)
- TAS2R14 (taste 2 receptor member 14)
- DENND5A (DENN domain containing 5A)
- ERO1A (endoplasmic reticulum oxidoreductase 1 alpha)
- HERC4 (HECT and RLD domain containing E3 ubiquitin protein ligase 4)
- LRRC23 (leucine rich repeat containing 23)
- ERO1B (endoplasmic reticulum oxidoreductase 1 beta)
- BABAM2 (BRISC and BRCA1 A complex member 2)
- MGAT4C (MGAT4 family member C)
- PCDH9 (protocadherin 9)
- DNAJC5 (DnaJ heat shock protein family (Hsp40) member C5)
- EDARADD (EDAR associated via death domain)
- NEBL (nebulette)
- GOLGB1 (golgin B1)
- MACF1 (microtubule actin crosslinking factor 1)
- HUWE1 (HECT, UBA and WWE domain containing E3 ubiquitin protein ligase 1)
- HSP90B1 (heat shock protein 90 beta family member 1)
- AHRR (aryl hydrocarbon receptor repressor)
- ETV6 (ETS variant transcription factor 6)
- VDAC1 (voltage dependent anion channel 1)
- NRDC (nardilysin convertase)
- CAMK2D (calcium/calmodulin dependent protein kinase II delta)
- ASXL1 (ASXL transcriptional regulator 1)
- KDM4C (lysine demethylase 4C)
- ZEB1 (zinc finger E-box binding homeobox 1)
- RPS3 (ribosomal protein S3)
- MBD5 (methyl-CpG binding domain protein 5)
- DIP2B (DIP2 acetate--CoA ligase B (putative))
- ZNF804A (zinc finger protein 804A)
- PAPOLA (poly(A) polymerase alpha)
- RRM2 (ribonucleotide reductase regulatory subunit M2)
- BRD2 (bromodomain containing 2)
- DTNA (dystrobrevin alpha)
- CAMSAP2 (calmodulin regulated spectrin associated protein family member 2)
- RCOR1 (REST corepressor 1)
- DNAJA1 (DnaJ heat shock protein family (Hsp40) member A1)
- SCD (stearoyl-CoA desaturase)
- LPP (LIM domain containing preferred translocation partner in lipoma)
- HSPA8 (heat shock protein family A (Hsp70) member 8)
- PRH1 (proline rich protein HaeIII subfamily 1)
- ERC1 (ELKS/RAB6-interacting/CAST family member 1)
- MCF2L (MCF.2 cell line derived transforming sequence like)
- TIMP2 (TIMP metallopeptidase inhibitor 2)
- ANKRD17 (ankyrin repeat domain 17)
- ASXL2 (ASXL transcriptional regulator 2)
- CREM (cAMP responsive element modulator)
- MYPN (myopalladin)
- VTI1A (vesicle transport through interaction with t-SNAREs 1A)
- REV3L (REV3 like, DNA directed polymerase zeta catalytic subunit)
- TPM4 (tropomyosin 4)
- SERTAD2 (SERTA domain containing 2)
- NPM1 (nucleophosmin 1)
- FGFR1 (fibroblast growth factor receptor 1)
- ITGA2 (integrin subunit alpha 2)
- EXOC4 (exocyst complex component 4)
- EIF4G3 (eukaryotic translation initiation factor 4 gamma 3)
- HSPD1 (heat shock protein family D (Hsp60) member 1)
- PIK3R3 (phosphoinositide-3-kinase regulatory subunit 3)
- HS2ST1 (heparan sulfate 2-O-sulfotransferase 1)
- HIVEP2 (HIVEP zinc finger 2)
- TBCA (tubulin folding cofactor A)
- ARID1B (AT-rich interaction domain 1B)
- PTPRD (protein tyrosine phosphatase receptor type D)
- SLC7A11 (solute carrier family 7 member 11)
- L3MBTL4 (L3MBTL histone methyl-lysine binding protein 4)
- HSPH1 (heat shock protein family H (Hsp110) member 1)
- WWOX (WW domain containing oxidoreductase)
- FBXL7 (F-box and leucine rich repeat protein 7)
- DUSP16 (dual specificity phosphatase 16)
- STAU1 (staufen double-stranded RNA binding protein 1)
- ANK2 (ankyrin 2)
- MSRB3 (methionine sulfoxide reductase B3)
- LRMDA (leucine rich melanocyte differentiation associated)
- PCLO (piccolo presynaptic cytomatrix protein)
- CCSER1 (coiled-coil serine rich protein 1)
- ROCK2 (Rho associated coiled-coil containing protein kinase 2)
- STAU2 (staufen double-stranded RNA binding protein 2)
- IMMP2L (inner mitochondrial membrane peptidase subunit 2)
- AVIL (advillin)
- R3HDM2 (R3H domain containing 2)
- TTC3 (tetratricopeptide repeat domain 3)
- AGO3 (argonaute RISC catalytic component 3)
- TFPI (tissue factor pathway inhibitor)
- COL5A2 (collagen type V alpha 2 chain)
- FXR1 (FMR1 autosomal homolog 1)
- AATF (apoptosis antagonizing transcription factor)
- NAP1L1 (nucleosome assembly protein 1 like 1)
- MKI67 (marker of proliferation Ki-67)

Decreased expression (100):
- TMSB10 (thymosin beta 10)
- SMURF2 (SMAD specific E3 ubiquitin protein ligase 2)
- ALDH1A1 (aldehyde dehydrogenase 1 family member A1)
- MYL12B (myosin light chain 12B)
- RPLP1 (ribosomal protein lateral stalk subunit P1)
- TXNRD1 (thioredoxin reductase 1)
- RPL23 (ribosomal protein L23)
- DPYD (dihydropyrimidine dehydrogenase)
- RPL35A (ribosomal protein L35a)
- TMEM41B (transmembrane protein 41B)
- SEMA3A (semaphorin 3A)
- RPS19 (ribosomal protein S19)
- DCBLD2 (discoidin, CUB and LCCL domain containing 2)
- ERBB4 (erb-b2 receptor tyrosine kinase 4)
- PTMS (parathymosin)
- VIM (vimentin)
- CNRIP1 (cannabinoid receptor interacting protein 1)
- AHNAK (AHNAK nucleoprotein)
- RPS21 (ribosomal protein S21)
- RPLP2 (ribosomal protein lateral stalk subunit P2)
- LMO7 (LIM domain 7)
- ATP5F1B (ATP synthase F1 subunit beta)
- RPS6 (ribosomal protein S6)
- DLC1 (DLC1 Rho GTPase activating protein)
- KIF18B (kinesin family member 18B)
- SLC38A2 (solute carrier family 38 member 2)
- RPS16 (ribosomal protein S16)
- CELF2 (CUGBP Elav-like family member 2)
- MATR3 (matrin 3)
- TNPO1 (transportin 1)
- ANKRD12 (ankyrin repeat domain 12)
- RPL19 (ribosomal protein L19)
- CCN2 (cellular communication network factor 2)
- ADGRG6 (adhesion G protein-coupled receptor G6)
- ITGB1 (integrin subunit beta 1)
- RPS27 (ribosomal protein S27)
- CLDN1 (claudin 1)
- ECT2 (epithelial cell transforming 2)
- RAB1A (RAB1A, member RAS oncogene family)
- MARCHF6 (membrane associated ring-CH-type finger 6)
- NCAPD2 (non-SMC condensin I complex subunit D2)
- RPS14 (ribosomal protein S14)
- HNRNPA2B1 (heterogeneous nuclear ribonucleoprotein A2/B1)
- S100A6 (S100 calcium binding protein A6)
- NLGN1 (neuroligin 1)
- GJA1 (gap junction protein alpha 1)
- STARD4 (StAR related lipid transfer domain containing 4)
- DDX5 (DEAD-box helicase 5)
- SLC38A1 (solute carrier family 38 member 1)
- PFN1 (profilin 1)
- CBX3 (chromobox 3)
- RPL11 (ribosomal protein L11)
- YWHAZ (tyrosine 3-monooxygenase/tryptophan 5-monooxygenase activation protein zeta)
- XPO1 (exportin 1)
- CRIM1 (cysteine rich transmembrane BMP regulator 1)
- RBM25 (RNA binding motif protein 25)
- SLC2A3 (solute carrier family 2 member 3)
- EEF2 (eukaryotic translation elongation factor 2)
- KLHL24 (kelch like family member 24)
- FUS (FUS DNA/RNA binding protein)
- WDR43 (WD repeat domain 43)
- HMGA1 (high mobility group AT-hook 1)
- CPOX (coproporphyrinogen oxidase)
- EDN1 (endothelin 1)
- RPL36A (ribosomal protein L36a)
- ADNP (activity dependent neuroprotector homeobox)
- ZBTB20 (zinc finger and BTB domain containing 20)
- NEK7 (NIMA related kinase 7)
- NCEH1 (neutral cholesterol ester hydrolase 1)
- RPL8 (ribosomal protein L8)
- HNRNPD (heterogeneous nuclear ribonucleoprotein D)
- TEAD1 (TEA domain transcription factor 1)
- SQSTM1 (sequestosome 1)
- BIRC6 (baculoviral IAP repeat containing 6)
- FTL (ferritin light chain)
- RPL36 (ribosomal protein L36)
- RAD21 (RAD21 cohesin complex component)
- CXADR (CXADR cell adhesion molecule)
- RASAL2 (RAS protein activator like 2)
- PGK1 (phosphoglycerate kinase 1)
- RPL32 (ribosomal protein L32)
- ROBO2 (roundabout guidance receptor 2)
- PHLDA1 (pleckstrin homology like domain family A member 1)
- PPP2R2A (protein phosphatase 2 regulatory subunit Balpha)
- PCBP2 (poly(rC) binding protein 2)
- UAP1 (UDP-N-acetylglucosamine pyrophosphorylase 1)
- CCNL1 (cyclin L1)
- TOP2A (DNA topoisomerase II alpha)
- RPL34 (ribosomal protein L34)
- CMSS1 (cms1 ribosomal small subunit homolog)
- TBK1 (TANK binding kinase 1)
- HSPB1 (heat shock protein family B (small) member 1)
- ZFR (zinc finger RNA binding protein)
- KDM3A (lysine demethylase 3A)
- SBF2 (SET binding factor 2)
- BCAS3 (BCAS3 microtubule associated cell migration factor)
- NR5A2 (nuclear receptor subfamily 5 group A member 2)
- RPS27A (ribosomal protein S27a)
- IPO7 (importin 7)
- LUC7L3 (LUC7 like 3 pre-mRNA splicing factor)

Gene list: LY2090314_A-427
LY2090314 perturbation in A-427 cell line (Tahoe Therapeutics)
